A549 INO-1001 1ΜM 24H
Homo sapiens, Enrichr library Sciplex Drug Perturbation Signatures 2025

Set type: genes differentially expressed after treatment with a drug or compound
Resource: https://jaspar.elixir.no/

Up-regulated or higher (500):
AAGAB, AAK1, ABCC1, ABCG2, ABHD12, ABL1, ABTB3, ACACA, ACBD6, ACLY, ACSL4, ACTG1, ACTN4, ADAM10, ADAM23, ADIPOR2, AEBP2, AHCYL1, AKR1B1, AKR1B10, AKR1C1, AKR1C2, AKR1C3, ALDH1A1, AMMECR1,
ANKRD11, ANKRD16, ANKRD17, ANKRD18A, ANKRD27, ANXA1, AOPEP, APLP1, APRT, ARFGAP2, ARGLU1, ARHGAP12, ARHGAP18, ASAP2, ASPM, ASTN2, ATG10, ATG9A, ATP1B1, ATRAID, ATXN2, B3GAT3, B4GALT5, BAZ1B, BAZ2A,
BCAR3, BLM, BNC2, BPTF, BSG, BUB1, C1QBP, CALD1, CALM1, CAPN1, CAPZA2, CARS1, CATSPERG, CAVIN1, CBX5, CCAR2, CCDC14, CCND3, CCNI, CCNJL, CD151, CD2AP, CD320, CD44, CDC37,
CDIN1, CDS2, CELSR1, CENPB, CENPE, CENPF, CENPP, CEP128, CFAP44, CHD1, CHKA, CHMP2B, CHN1, CHRNA5, CLDN1, CLN6, CLPTM1, CMTM6, COL4A2, COX6A1, COXFA4, CPEB2, CREBBP, CRY1, CST3,
CTDSPL, CUL3, CYP4F11, DCLK2, DDX56, DEPDC1B, DGKG, DGKZ, DHCR24, DHCR7, DHX34, DIAPH1, DIAPH2, DIP2B, DIXDC1, DLG1, DLGAP3, DMD, DNA2, DNAJB14, DNAJC5, DNAJC8, DNM1L, DPYD, DSCAM,
DSPP, ECE1, ECT2, EDARADD, EFTUD2, EGLN1, EHMT1, EIF1, EIF3I, EIF4E, EIF4G3, EIF5B, ELF3, ENO1, EPDR1, EPRS1, EVL, EXT1, FAM168A, FAM174C, FAM20B, FARS2, FASTKD4, FBN2, FBXO17,
FBXW11, FBXW8, FERMT2, FGG, FKBP5, FLNA, FLNB, FOXRED2, FRMD3, FTL, GALNT1, GALNT10, GAPDH, GAPVD1, GCLM, GDE1, GEN1, GPC6, GPHN, GSTCD, GSTO1, GTF2F2, GTF3C1, HERC1, HERC4,
HIBADH, HIF1A, HMG20A, HNRNPM, HNRNPUL1, HOMER2, HORMAD1, HPS5, HS1BP3, HSD17B12, HSF1, HSP90AA1, HSP90AB1, HSPA4, HSPBP1, HUWE1, IARS1, IGF1R, IGFBP7, IKBIP, INF2, INPP4A, IPO5, IST1, ITGB1,
KAT6A, KCTD20, KDELR1, KDM1A, KHSRP, KIAA0586, KIAA1217, KIF18B, KIF20B, KIF21A, KIFC3, KPNB1, KRT18, KRT8, KRT81, LARP4, LMBR1, LOC112694756, LRIF1, LRP12, LRP5, LRPAP1, M6PR, MAML3, MAN1B1,
MAP2K6, MAP7, MARK2, MASTL, MBNL1, MCM10, MCM4, MCM8, MCPH1, MCUB, MED27, MEGF9, MGST1, MLXIP, MLXIPL, MPDU1, MRFAP1, MRPL14, MRPL30, MTHFD1, MUSK, MYO10, MYO1B, MYO1E, MYO5C,
MYOF, NAA10, NAA25, NAA50, NAGLU, NASP, NCAPG2, NDC80, NDUFAF8, NEBL, NEDD8, NEDD9, NELFA, NIPSNAP2, NME1, NME7, NOP58, NOVA1, NPAS2, NR6A1, NRCAM, NRP1, NUDT9, NUP153, OGA,
OGDH, P4HB, PA2G4, PACSIN2, PALS1, PARD3, PARP1, PARP14, PAWR, PCCA, PCDHB16, PDE4B, PDSS2, PFN1, PGRMC2, PHGDH, PHTF2, PIK3C3, PKM, PKP4, PLA2G4A, PLEC, PLEKHA6, PLEKHA8, PLPP1,
PM20D1, POGLUT1, PPIA, PPIB, PPM1B, PPP1R15B, PPP3CA, PRIM2, PRKACB, PRKCA, PRKCSH, PRRC2B, PRXL2A, PSMD1, PSMD2, PTDSS1, PTPN14, PTPN3, PUM2, QSER1, R3HDM4, RAB33B, RABAC1, RABGAP1, RAD18,
RAD21, RAD51C, RASAL2, RBM47, RBMS2, RECQL, RERE, REXO2, RFX7, RICTOR, RMND1, RNASEH1, RND3, RNF24, ROBO1, ROCK2, RORA, RPL10A, RPL37A, RPL7A, RPN2, RPS11, RPS17, RPS28, RPTOR,
RRAS2, RRBP1, RSL1D1, RXYLT1, S100A10, S100A11, S100A4, SBF2, SCAP, SCARA3, SCD, SDHA, SEMA3A, SEMA3C, SEPTIN9, SERPINE1, SETD2, SETD5, SFPQ, SGCD, SGMS1, SHCBP1, SIGMAR1, SIK3, SIRPA,
SKA2, SKIC3, SLC16A1, SLC1A5, SLC25A1, SLC25A17, SLC2A6, SLC35B4, SLC35F3, SLC5A3, SLC7A11, SLC7A5, SLF2, SLIT3, SMARCA2, SMARCC2, SMG1, SMURF2, SMYD3, SNAPC1, SNRPB, SNX13, SNX17, SORT1, SPATA7,
SPNS1, SPOPL, SPPL2A, SPTLC2, SRFBP1, SRGAP2, STIM2, STXBP5, SUMF2, SYMPK, SYNE2, SYNM, SYT1, TALDO1, TAPBP, TARBP1, TASOR2, TBC1D4, TBCD, TBL1X, TBL1XR1, TFPI2, TGFBRAP1, THADA, THAP4,
THRAP3, TKT, TLR6, TM7SF3, TMEM131, TMEM268, TMEM33, TMSB10, TNFRSF1A, TOB1, TOP2B, TOP6BL, TPM3, TRERF1, TRIM24, TRIM28, TSPAN9, TSR3, TTC13, TTLL10, TUBA1B, TUBB, TUBG2, TUT4, UACA,
UBA2, UBASH3B, UBE2D3, UBE2G1, UBE2I, UBE3A, UBL4A, UBR4, UBR5, UFC1, UGDH, UQCR11, URB1, USP24, USP3, USP48, USP6NL, USP9Y, UTP4, VEZT, VIM, VOPP1, VPS13B, VPS53, VPS72,
WARS1, WASHC4, WNT7B, WWC1, WWC2, WWTR1, XIAP, YAF2, YIF1B, YIPF6, YWHAB, ZBTB38, ZC2HC1A, ZC3H3, ZC3H4, ZDHHC9, ZKSCAN5, ZMYND11, ZMYND8, ZNF107, ZNF217, ZNF367, ZNF431, ZNF780B, ZRANB3

Down-regulated or lower (499):
ABCC3 ABCC4 ABI2 ABLIM1 ACACB ACTR3 ACYP2 ADD3 ADGRG6 AFF1 AGAP1 AGO3 AGTPBP1 AKAP12 AKAP9 AKT3 ALDH2 ALDH3A1 ANK3 ANKH ANKS1A ANXA2 ANXA4 ANXA7 AP1S3
AP2A1 APP APPBP2 APPL2 ARHGAP26 ARHGAP35 ARHGEF28 ARIH1 ARIH2 ARL15 ARMH3 ARPP19 ASAP1 ASPH ASXL1 ATAD1 ATOSA ATP1B3 ATP6V0A1 ATP8B1 AUH AVEN AVPI1 BABAM2 BAIAP2L1
BAX BAZ2B BBX BCAS3 BFAR BICC1 BIRC6 BMPR1B BRAF BTBD1 BTBD9 CA12 CACNA1D CACNA2D1 CALR CAMK1D CAMK2D CASK CBFA2T2 CCDC91 CD46 CDC27 CDC42SE2 CDK12 CDR2
CEP104 CFH CHD3 CHD9 CHORDC1 CKAP5 CLIP1 CLMN CLSTN1 CLTA CLTC CLU CNKSR3 CNTN1 CNTNAP3B CP CPLANE1 CRADD CSGALNACT1 CSNK2A2 CSTF3 CTBP2 CTNNA1 CTSL CTTNBP2NL
CUX1 CYB5B CYRIB DAPK1 DCBLD2 DCDC2 DDX50 DDX6 DEAF1 DENND1A DGLUCY DHRS3 DIS3L2 DNAAF9 DNAJC1 DNMBP DNMT3A DOP1B DYM EEIG1 EHBP1 EHD2 EIF2A EIF2AK3 EIF3A
EIF3B EIF4B EIF4EBP1 EIPR1 ELOVL6 EML4 EPB41L1 ERBB3 ERGIC1 ESYT2 EVA1C FAF1 FAM107B FAM135A FAM13B FBXL20 FCGBP FGA FGB FGD6 FILIP1 FMN1 FMNL2 FN1 FNDC3A
FNDC3B FOCAD FOSL1 FOXP1 FRAS1 FSTL4 GBE1 GCLC GCNT2 GDI2 GFM1 GIGYF2 GLG1 GLIS3 GLS2 GMDS GNPDA1 GOLGB1 GPATCH8 GPCPD1 GSK3B GSR HDAC9 HEATR5A HERC2
HIP1 HJURP HOOK3 HSP90B1 IFT88 IGBP1 IGF2BP3 IGFBP3 IGSF11 IMMP2L INO80D INPP4B INSR IPO7 IQCB1 IQSEC2 ITFG1 JAG1 KANK1 KATNIP KCNT2 KDM5B KIAA0319 KIF13A KIF4A
KLF13 KLF5 KLHDC2 KLHL24 KYNU LAMA5 LAMB1 LIMCH1 LIMD1 LIPH LLGL2 LMAN1 LONP2 LPGAT1 LRMDA LRP11 LRP6 LRP8 LRRFIP1 LSM12 LYN MACROD2 MAGI2 MAP3K20 MAP4K3
MAPK14 MAPK1IP1L MAST4 MCU MED13 MED13L METTL8 MICU2 MLLT3 MLPH MORC4 MORF4L1 MRPL13 MSI2 MTCH2 MTCL1 MTMR12 MTMR3 MTUS1 MUC5AC MUC5B MYDGF MYO1D MYO6 NAE1
NAMPT NAP1L1 NBEA NCEH1 NCOA2 NCOA3 NCOA6 NCOR2 NDRG1 NDUFS8 NEB NEK9 NETO2 NF1 NFAT5 NFIA NFX1 NINL NOP53 NPEPPS NR1D2 NR3C1 NR4A1 NRG1 NTN4
NUMB OPHN1 OSGIN2 OXA1L PALLD PAN3 PAPPA PAPSS2 PBRM1 PBX1 PCDH9 PCED1B PCNX2 PDE10A PDE1C PDE3A PDE4D PDE7B PDE8A PDGFD PDIA3 PDLIM5 PER2 PEX14 PGK1
PHACTR2 PHC3 PIAS1 PIBF1 PIK3C2A PIP5K1A PITPNC1 PLAUR PLCB1 PLCB4 PLD3 PLEKHA5 PNPT1 POC1B POLR2A PON2 POU2F1 PPP1R12A PPP2R5E PPP6R2 PRKAR2A PROSER3 PRTG PSEN1 PTGR1
PTK2 PTPN2 PTPRA PTPRF PTPRJ PTPRM QRICH1 RAB10 RAB28 RAB6A RABGAP1L RAD51B RAD9A RANBP10 RAP1GAP2 RB1CC1 RBBP6 RBL1 RBM26 RBM39 RBPMS RDX RHOBTB1 RHPN2 RILPL1
RIN2 RIOK3 RNASE1 RNF111 RNF115 RNF19A RNF213 RNF217 RNF34 RPH3AL RPL12 RPL13A RPL15 RPL18 RPL23 RPL28 RPLP0 RPLP2 RPS2 RPS5 RPS6 RPS8 RPSA RREB1 RTTN
RUSC2 SAE1 SAP130 SATB2 SCAF1 SDCCAG8 SEC11A SEC23IP SEC31A SENP6 SERBP1 SERPINA2 SETDB1 SFTPA2 SH2D4A SHANK2 SLC12A2 SLC20A2 SLC22A3 SLC23A1 SLC25A16 SLC25A2 SLC2A3 SLC67A1 SLC7A7
SMAD3 SMARCC1 SMOC1 SOAT1 SP3 SPAG9 SPATS2L SPPL3 SPTBN1 SRC SREK1 SRGAP1 SRPK2 SRRM2 SRSF10 SRSF4 ST6GAL2 STK24 STRBP STX8 SUMO2 SYAP1 SYNGAP1 TACC2 TANC2
TANGO6 TASP1 TBC1D15 TBC1D8 TBCA TCF12 TCP11L1 TENT2 TFCP2 TFPI THSD4 THSD7A TMEM117 TMEM131L TMEM245 TMOD3 TNFRSF10B TNPO1 TNRC18 TNRC6B TOM1L1 TP53 TP63 TPD52 TPM4
TRAPPC9 TRIM56 TRPC4AP TTC28 TTL TUBGCP5 TXN2 TXNRD1 UBE2Z UNK USP32 USP34 USP36 USP37 USP40 USPL1 VCAN VDAC2 VKORC1L1 VPS13A VPS54 VTI1A VWA8 WDR12 WDR44
WDR59 WDR73 WWOX XRCC5 YIPF4 YWHAE YY1 ZBTB20 ZCCHC7 ZDHHC17 ZFAND3 ZFAND6 ZFR ZMYM2 ZNF148 ZNF33A ZNF609 ZNF638 ZNF652 ZNF827 ZNRF1 ZNRF3 ZSWIM5 ZSWIM6
